Gene set: Ropivacaine (hydrochloride monohydrate)_NCI-H460
Species: Homo sapiens
Database: Harmonizome dataset Tahoe Therapeutics Tahoe 100M Perturbation Atlas
Description: Ropivacaine (hydrochloride monohydrate) perturbation in NCI-H460 cell line (Tahoe Therapeutics)
Set type: drug perturbation
Association: gene-drug perturbation associations by differential expression of gene following drug perturbation
Measurement: gene expression by RNA-seq

Increased expression (100):
- UBC (ubiquitin C)
- PM20D1 (peptidase M20 domain containing 1)
- ASPH (aspartate beta-hydroxylase)
- MYOF (myoferlin)
- SMYD3 (SET and MYND domain containing 3)
- RASSF8 (Ras association domain family member 8)
- CDH11 (cadherin 11)
- GRAMD1B (GRAM domain containing 1B)
- COL5A2 (collagen type V alpha 2 chain)
- SPAG9 (sperm associated antigen 9)
- LIMCH1 (LIM and calponin homology domains 1)
- PDE10A (phosphodiesterase 10A)
- CD109 (CD109 molecule)
- TRIO (trio Rho guanine nucleotide exchange factor)
- TXNRD1 (thioredoxin reductase 1)
- ESYT2 (extended synaptotagmin 2)
- EEF2 (eukaryotic translation elongation factor 2)
- RPS27A (ribosomal protein S27a)
- MCL1 (MCL1 apoptosis regulator, BCL2 family member)
- HSP90AB1 (heat shock protein 90 alpha family class B member 1)
- ENO1 (enolase 1)
- ZEB2 (zinc finger E-box binding homeobox 2)
- DOCK5 (dedicator of cytokinesis 5)
- DGKD (diacylglycerol kinase delta)
- ZC3HAV1 (zinc finger CCCH-type containing, antiviral 1)
- GDA (guanine deaminase)
- TGFBR1 (transforming growth factor beta receptor 1)
- PCBP2 (poly(rC) binding protein 2)
- RBM39 (RNA binding motif protein 39)
- FLNB (filamin B)
- IFIT3 (interferon induced protein with tetratricopeptide repeats 3)
- CRIM1 (cysteine rich transmembrane BMP regulator 1)
- KMT2C (lysine methyltransferase 2C)
- MAP4K4 (mitogen-activated protein kinase kinase kinase kinase 4)
- CSNK1A1 (casein kinase 1 alpha 1)
- NEK7 (NIMA related kinase 7)
- RBM25 (RNA binding motif protein 25)
- DNAJC5 (DnaJ heat shock protein family (Hsp40) member C5)
- NPM1 (nucleophosmin 1)
- SFPQ (splicing factor proline and glutamine rich)
- SLC2A13 (solute carrier family 2 member 13)
- DCBLD2 (discoidin, CUB and LCCL domain containing 2)
- OGA (O-GlcNAcase)
- SLC39A8 (solute carrier family 39 member 8)
- SRPK2 (SRSF protein kinase 2)
- SEMA3A (semaphorin 3A)
- COL4A5 (collagen type IV alpha 5 chain)
- PPFIBP1 (PPFIB scaffold protein 1)
- FMNL2 (formin like 2)
- WSB1 (WD repeat and SOCS box containing 1)
- RTN4 (reticulon 4)
- CDK6 (cyclin dependent kinase 6)
- SAMD4A (sterile alpha motif domain containing 4A)
- TBL1XR1 (TBL1X/Y related 1)
- PLEKHA5 (pleckstrin homology domain containing A5)
- CTNNA1 (catenin alpha 1)
- PERP (p53 apoptosis effector related to PMP22)
- DOCK4 (dedicator of cytokinesis 4)
- NAP1L1 (nucleosome assembly protein 1 like 1)
- RYR2 (ryanodine receptor 2)
- TNPO1 (transportin 1)
- DPY19L1 (dpy-19 like C-mannosyltransferase 1)
- DYNC1H1 (dynein cytoplasmic 1 heavy chain 1)
- TNFAIP3 (TNF alpha induced protein 3)
- ATP13A3 (ATPase 13A3)
- PTEN (phosphatase and tensin homolog)
- SLF1 (SMC5/6 complex localization factor 1)
- WARS1 (tryptophanyl-tRNA synthetase 1)
- HELZ (helicase with zinc finger)
- PDIA4 (protein disulfide isomerase family A member 4)
- ANXA2 (annexin A2)
- TBXT (T-box transcription factor T)
- SLC7A11 (solute carrier family 7 member 11)
- WAC (WW domain containing adaptor with coiled-coil)
- GIGYF2 (GRB10 interacting GYF protein 2)
- FAM13A (family with sequence similarity 13 member A)
- NF1 (neurofibromin 1)
- B4GALT5 (beta-1,4-galactosyltransferase 5)
- NAMPT (nicotinamide phosphoribosyltransferase)
- MGAT5 (alpha-1,6-mannosylglycoprotein 6-beta-N-acetylglucosaminyltransferase)
- CTIF (cap binding complex dependent translation initiation factor)
- TM4SF1 (transmembrane 4 L six family member 1)
- TENT5A (terminal nucleotidyltransferase 5A)
- SET (SET nuclear proto-oncogene)
- CALU (calumenin)
- NFAT5 (nuclear factor of activated T cells 5)
- PHIP (PHIP subunit of CUL4-Ring ligase complex)
- DDIT4 (DNA damage inducible transcript 4)
- ANTXR1 (ANTXR cell adhesion molecule 1)
- WDR43 (WD repeat domain 43)
- ITPRID2 (ITPR interacting domain containing 2)
- FNDC3B (fibronectin type III domain containing 3B)
- KDM6A (lysine demethylase 6A)
- RAPGEF2 (Rap guanine nucleotide exchange factor 2)
- ZFC3H1 (zinc finger C3H1-type containing)
- NPAS2 (neuronal PAS domain protein 2)
- ELL2 (elongation factor for RNA polymerase II 2)
- ASPM (assembly factor for spindle microtubules)
- ANKRD28 (ankyrin repeat domain 28)
- XPO1 (exportin 1)

Decreased expression (100):
- CD55 (CD55 molecule (Cromer blood group))
- RPS6 (ribosomal protein S6)
- GAPDH (glyceraldehyde-3-phosphate dehydrogenase)
- RPLP1 (ribosomal protein lateral stalk subunit P1)
- RPL35A (ribosomal protein L35a)
- CDH13 (cadherin 13)
- RPL23 (ribosomal protein L23)
- AUTS2 (activator of transcription and developmental regulator AUTS2)
- RPL26 (ribosomal protein L26)
- FN1 (fibronectin 1)
- TPT1 (tumor protein, translationally-controlled 1)
- PLCB1 (phospholipase C beta 1)
- RPL34 (ribosomal protein L34)
- IGFBP3 (insulin like growth factor binding protein 3)
- ADAMTS6 (ADAM metallopeptidase with thrombospondin type 1 motif 6)
- RPL31 (ribosomal protein L31)
- ADGRD1 (adhesion G protein-coupled receptor D1)
- RPS8 (ribosomal protein S8)
- VIM (vimentin)
- EIF1 (eukaryotic translation initiation factor 1)
- RPS23 (ribosomal protein S23)
- AGAP1 (ArfGAP with GTPase domain, ankyrin repeat and PH domain 1)
- RPS24 (ribosomal protein S24)
- VCL (vinculin)
- RPS19 (ribosomal protein S19)
- ATP1B3 (ATPase Na+/K+ transporting subunit beta 3)
- RPS27 (ribosomal protein S27)
- FTH1 (ferritin heavy chain 1)
- RACK1 (receptor for activated C kinase 1)
- PYGL (glycogen phosphorylase L)
- RPL12 (ribosomal protein L12)
- RPS2 (ribosomal protein S2)
- RPL19 (ribosomal protein L19)
- RPS21 (ribosomal protein S21)
- RPS29 (ribosomal protein S29)
- RPL37A (ribosomal protein L37a)
- RPLP2 (ribosomal protein lateral stalk subunit P2)
- SERPINE2 (serpin family E member 2)
- FTL (ferritin light chain)
- RPL36A (ribosomal protein L36a)
- PITPNC1 (phosphatidylinositol transfer protein cytoplasmic 1)
- CYP1B1 (cytochrome P450 family 1 subfamily B member 1)
- RPS14 (ribosomal protein S14)
- RPS25 (ribosomal protein S25)
- RPL36 (ribosomal protein L36)
- RPL38 (ribosomal protein L38)
- GLRX (glutaredoxin)
- RPL17-C18orf32 (RPL17-C18orf32 readthrough)
- RPS5 (ribosomal protein S5)
- RPL27 (ribosomal protein L27)
- MT2A (metallothionein 2A)
- TFPI2 (tissue factor pathway inhibitor 2)
- NACA (nascent polypeptide associated complex subunit alpha)
- RPS13 (ribosomal protein S13)
- S100A10 (S100 calcium binding protein A10)
- SOX6 (SRY-box transcription factor 6)
- RPL7A (ribosomal protein L7a)
- RPS28 (ribosomal protein S28)
- RPS11 (ribosomal protein S11)
- PDE3A (phosphodiesterase 3A)
- RAD51B (RAD51 paralog B)
- RPS20 (ribosomal protein S20)
- IMMP2L (inner mitochondrial membrane peptidase subunit 2)
- RPL32 (ribosomal protein L32)
- GLCCI1 (glucocorticoid induced 1)
- HLA-B (major histocompatibility complex, class I, B)
- RPL11 (ribosomal protein L11)
- EEF1A1 (eukaryotic translation elongation factor 1 alpha 1)
- ATP5F1E (ATP synthase F1 subunit epsilon)
- RABGEF1 (RAB guanine nucleotide exchange factor 1)
- ACTG1 (actin gamma 1)
- RPS17 (ribosomal protein S17)
- CTNND2 (catenin delta 2)
- RPL35 (ribosomal protein L35)
- RPS12 (ribosomal protein S12)
- RPL37 (ribosomal protein L37)
- RPLP0 (ribosomal protein lateral stalk subunit P0)
- BNIP3 (BCL2 interacting protein 3)
- PTMA (prothymosin alpha)
- RPL10A (ribosomal protein L10a)
- SDK1 (sidekick cell adhesion molecule 1)
- S100A6 (S100 calcium binding protein A6)
- CUX1 (cut like homeobox 1)
- NDRG1 (N-myc downstream regulated 1)
- PRKN (parkin RBR E3 ubiquitin protein ligase)
- RPS16 (ribosomal protein S16)
- GNAS (GNAS complex locus)
- LGALS1 (galectin 1)
- ABL1 (ABL proto-oncogene 1, non-receptor tyrosine kinase)
- ADGRB3 (adhesion G protein-coupled receptor B3)
- RPL28 (ribosomal protein L28)
- RPL27A (ribosomal protein L27a)
- PCED1B (PC-esterase domain containing 1B)
- RPL5 (ribosomal protein L5)
- RPS15 (ribosomal protein S15)
- ZFYVE16 (zinc finger FYVE-type containing 16)
- ASTN2 (astrotactin 2)
- CTSL (cathepsin L)
- INTS6 (integrator complex subunit 6)
- GLIS3 (GLIS family zinc finger 3)
